# LJP006 HS578T 3H-mitoxantrone-10

Organism: Homo sapiens
Source: Enrichr library LINCS L1000 Chem Pert
Set type: genes differentially expressed after treatment with a drug or compound
Resource: https://clue.io/

Up-regulated or higher (46):
ACTR2 ADK ADRB2 ALOX15B AUTS2 CP CRABP2 CRLF1 CTSV DKK3 DNAJC12 EFEMP1 EIF5A FGA FGG FLRT3 IDO1 IGFBP6 IGLV2-23 IKZF1 JCHAIN KIF5C KRT14 KRT15 KRT5
LGALS3 MYO6 PDGFC PRKAR2B PTGDS SCARB2 SCGB1A1 SEL1L3 SERPINB7 SFTPA2 SFTPB SFTPC SFTPD SLC1A3 SLC7A5 SPTSSA STAP2 TARP THYN1 TMEM45A UBE2J1

Down-regulated or lower (71):
- ADAMTS5 (ADAM metallopeptidase with thrombospondin type 1 motif 5)
- ADGRG6 (adhesion G protein-coupled receptor G6)
- AKR1C3 (aldo-keto reductase family 1 member C3)
- APOD (apolipoprotein D)
- APOLD1 (apolipoprotein L domain containing 1)
- AREG (amphiregulin)
- ARID5B (AT-rich interaction domain 5B)
- ATF3 (activating transcription factor 3)
- BHLHE41 (basic helix-loop-helix family member e41)
- CALD1 (caldesmon 1)
- CBR3 (carbonyl reductase 3)
- CCN1 (cellular communication network factor 1)
- CCNE2 (cyclin E2)
- CCNF (cyclin F)
- CCNL1 (cyclin L1)
- CDC25A (cell division cycle 25A)
- CDKN1B (cyclin dependent kinase inhibitor 1B)
- CDKN2C (cyclin dependent kinase inhibitor 2C)
- CEBPD (CCAAT enhancer binding protein delta)
- CSGALNACT1 (chondroitin sulfate N-acetylgalactosaminyltransferase 1)
- CXCL12 (C-X-C motif chemokine ligand 12)
- CYTH1 (cytohesin 1)
- DDIT4 (DNA damage inducible transcript 4)
- DNAJB1 (DnaJ heat shock protein family (Hsp40) member B1)
- DUSP5 (dual specificity phosphatase 5)
- DUSP6 (dual specificity phosphatase 6)
- EDN1 (endothelin 1)
- EGR3 (early growth response 3)
- EIF4A1 (eukaryotic translation initiation factor 4A1)
- F2RL1 (F2R like trypsin receptor 1)
- FABP4 (fatty acid binding protein 4)
- FASTKD5 (FASTK mitochondrial RNA regulator 5)
- FOSL1 (FOS like 1, AP-1 transcription factor subunit)
- GREM1 (gremlin 1, DAN family BMP antagonist)
- HBEGF (heparin binding EGF like growth factor)
- HOMER1 (homer scaffold protein 1)
- HSPA2 (heat shock protein family A (Hsp70) member 2)
- IER3 (immediate early response 3)
- IER5 (immediate early response 5)
- IGF1R (insulin like growth factor 1 receptor)
- IRS2 (insulin receptor substrate 2)
- JUNB (JunB proto-oncogene, AP-1 transcription factor subunit)
- KLF6 (KLF transcription factor 6)
- KLK6 (kallikrein related peptidase 6)
- LDLR (low density lipoprotein receptor)
- MAFF (MAF bZIP transcription factor F)
- MAPKAPK5 (MAPK activated protein kinase 5)
- MCL1 (MCL1 apoptosis regulator, BCL2 family member)
- MYC (MYC proto-oncogene, bHLH transcription factor)
- NFKBIA (NFKB inhibitor alpha)
- NOTCH2NLA (notch 2 N-terminal like A)
- NR4A2 (nuclear receptor subfamily 4 group A member 2)
- NR4A3 (nuclear receptor subfamily 4 group A member 3)
- PHLDA1 (pleckstrin homology like domain family A member 1)
- PLK2 (polo like kinase 2)
- PPIF (peptidylprolyl isomerase F)
- PROM1 (prominin 1)
- SGK1 (serum/glucocorticoid regulated kinase 1)
- SLC38A2 (solute carrier family 38 member 2)
- SPON1 (spondin 1)
- SPRY1 (sprouty RTK signaling antagonist 1)
- SPRY2 (sprouty RTK signaling antagonist 2)
- STC1 (stanniocalcin 1)
- TFRC (transferrin receptor)
- TIPARP (TCDD inducible poly(ADP-ribose) polymerase)
- TNFAIP3 (TNF alpha induced protein 3)
- TSC22D2 (TSC22 domain family member 2)
- UPP1 (uridine phosphorylase 1)
- VGLL4 (vestigial like family member 4)
- ZFP36 (ZFP36 zinc finger CCCH-type)
- ZNF331 (zinc finger protein 331)
